# CPC017 HT29 6H-talniflumate-10.0

Organism: Homo sapiens
Source: Enrichr library LINCS L1000 Chem Pert
Set type: genes differentially expressed after treatment with a drug or compound
Resource: https://clue.io/

Up-regulated or higher (19):
- PTK2B (protein tyrosine kinase 2 beta)
- PGRMC1 (progesterone receptor membrane component 1)
- ADM (adrenomedullin)
- CNOT4 (CCR4-NOT transcription complex subunit 4)
- CDHR1 (cadherin related family member 1)
- CEP83 (centrosomal protein 83)
- CD81 (CD81 molecule)
- ANKRD12 (ankyrin repeat domain 12)
- EP300 (EP300 lysine acetyltransferase)
- ADH5 (alcohol dehydrogenase 5 (class III), chi polypeptide)
- ITGB5 (integrin subunit beta 5)
- CORIN (corin, serine peptidase)
- ABCA1 (ATP binding cassette subfamily A member 1)
- BLK (BLK proto-oncogene, Src family tyrosine kinase)
- CLN3 (CLN3 lysosomal/endosomal transmembrane protein, battenin)
- ERLIN1 (ER lipid raft associated 1)
- TFDP1 (transcription factor Dp-1)
- ALDOB (aldolase, fructose-bisphosphate B)
- ESR1 (estrogen receptor 1)

Down-regulated or lower (11):
OR10J1, BMP15, FASTKD5, CD44, DICER1, ERBB3, DKFZP434A062, KNL1, NRG1, ATXN1, CDKL3
